BRD-K89935890
Homo sapiens, Harmonizome dataset LINCS L1000 CMAP Chemical Perturbation Consensus Signatures

Set type: small molecule perturbation
Association: gene-small molecule associations by differential expression of gene following small molecule perturbation
Measurement: gene expression by L1000 assay

Increased expression (214):
PCID2, VBP1, PSMA1, RNF141, HADHB, C11orf58, LMBRD1, ATP5MC1, HDDC2, TMEM9B, NRAS, PSMA4, ASCL1, SMARCD3, NMD3, PSMG2, CAPZA2, CSNK1G3, MPP1, DLGAP1, DDX52, SLC30A9, COQ3, POP4, CYRIB,
TWSG1, PRMT3, SLC37A1, CRYZL1, NDUFB7, RCHY1, FKBP3, ZNHIT3, ARL3, LARP7, EEF1A1, MAD2L1, RFK, RPS7, UBE2NL, TSG101, RCN2, HOXB3, NME5, RPL35A, PSMB4, PSMD14, KPNA3, AURKC, CCR5,
HSPA14, COPS5, MPPE1, TINF2, KIF25, CNGB3, CRYZ, NAPG, COPS2, CLASP2, RIT1, GMNN, SLIRP, POLR2G, ZFAND1, SPART, POFUT1, VPS26A, PSMD6, ELP3, RPA2, LSM1, TMCO1, IHH, NBN,
CDK1, LAMTOR3, ZCCHC24, VAPA, B3GNT2, TALDO1, RHEBP1, RNASEH2A, LRRC40, SEPTIN11, LSM3, LRRN3, DEPTOR, TP53TG5, ZNF415, PPIH, CRYAB, FBXO22, PPA1, VPS13D, VPS26C, MBIP, MTCH2, MED28, TMEM126B,
DUSP14, SEH1L, UQCRFS1, TRAPPC2L, DCUN1D2, SPA17, KYAT3, MFN1, LRRC42, COPS4, HOXC8, RPS29, PSMC6, CCT7, FGF17, CDKN3, PROS1, UFSP2, CDC16, PALS1, TMSB4Y, PSMA3, NPY, POU3F4, APH1B,
ARPC5, ANXA7, GNG7, C5orf15, COIL, LAIR2, NDUFB1, RPL7, PADI1, VRK2, ITGB3BP, PTS, PSMB7, WDR48, SLC9D1, RPS8, DDHD2, RNF139, ATP5F1C, PHF11, IFNG, PPA2, KATNBL1, GNAI3, FRMD4B,
ULBP1, NDUFB5, C3AR1, PSMG1, ADRB3, SUMO4, MRPL17, ILF2, PSMA6, IMPA1, VRK1, FOLR2, EED, ALDH18A1, BDH2, DNAH7, CLNS1A, ILK, UFL1, NUDT21, GMFB, TNFRSF14, PSMB10, LTBP1, GOLGA7,
FANCA, UBE2V2, RAP1GDS1, MRPL22, MYCBP, AK1, APPBP2, RAB27B, COX7A2, NDUFV2, IPO5, MRPL13, MBD5, BACE1, GRAMD2B, GATD3, MXD1, PDCD10, EYA3, BBOF1, MKRN2, CARS2, SKP1, HLTF, LRBA,
SNX2, ASH2L, TMLHE, LIMA1, BICDL1, CCNG1, HPF1, PTP4A1, SNRPG, CHMP1B, IFT52, CLDN10, ETFA, FUBP1

Decreased expression (260):
ZBTB24, KRT85, ARSA, SMAD5-AS1, ZNF500, RPL13P5, AKR1D1, SH2B1, LONP1, ZGPAT, NPTX2, P2RY4, CNNM3, RABEP2, PRDM14, PPBPP2, MORC2, LYPLA2, MC5R, CALML5, MYRIP, CDH4, YWHAH-AS1, GALR3, CABP5,
GRIN2B, KRT2, KRT35, EFHD2, UNC93A, LHCGR, ELAC2, SEZ6L, CSNK1G2, PROZ, GRID2, ETV4, ST8SIA5, POU2F1, B3GALT1, B3GALT4, CDKL5, PDE6C, TRIB3, SKIL, ZNF471, BCOR, MCHR1, PLAC1, TRABD,
RHOT2, PAX6, CLDN6, ABHD17A, MICAL1, COL6A2, OR3A1, LINC00474, LIN28A, KDM6B, KRT1, THPO, ALDH4A1, KIAA0408, GAK, ADAMTS12, RNF216, GPLD1, GRB10, FBP1, ADGRG6, RFNG, CXADR, ADAM11, TMEM39B,
POLR1B, ZNF235, TBC1D8, NAGPA, TEX14, PDC, NAA60, ABL1, LTB4R, SULT1E1, GRIK1, ADAMTS3, SYCE1L, AFAP1, DCLK2, MMP20, TULP2, OR2J3, IFNA8, CENPBD2P, DSC1, TCF7, SLC30A3, BTNL2, DCAF16,
CCL23, RYR3, MAP3K11, USP29, SGSM3, SLC9A2, SEMA3E, HIP1R, ZNF268, C1orf21, RFPL1, DGCR8, COL9A3, HHLA1, SPRY4, KREMEN2, SDF2L1, TESK1, TNFRSF21, DCC, PMFBP1, CRYBB1, RCAN3, CCDC82, ZBTB17,
SCN8A, TAS2R1, POLG2, ADAM23, NOP2, SLC75A1, MGRN1, KCNMB4, TTI1, USP27X, SLC28A2, GTPBP10, FICD, MMRN2, SPECC1L, APOBR, HGS, L1TD1, VENTXP1, HELLS, ZNF8, PTH, GRIN2A, RHBDL1, SPSB3,
WNT10B, TRPM3, PPY2P, PACSIN2, CD101, ADRM1, GGA1, DIO1, TCF20, KIAA0319L, ZNF3, ATP6V0C, KIAA0040, MAP3K3, GPRASP3, PWAR5, PIAS1, CDH5, SPRED2, NPC1L1, NTNG1, PRR15L, IL17RA, OR11A1, SLC2A2,
MAP2K7, MOGS, SMG9, PLXNA2, CDADC1, OCM2, GGT1, ZMIZ1, TAB1, CAPN6, CYSLTR1, TXNL4B, ZNF549, MPHOSPH8, NTRK3, TWNK, CDC42EP1, BAG3, NFATC1, MED15, E4F1, TP53I11, SPINK2, KRTAP2-4, PRODH,
BCL3, ATP8A2, CUX2, SCAMP4, GUCY2F, CLCN7, USB1, HK1, HEXA-AS1, LPCAT1, POLR3E, CEBPB, RGP1, TMEFF1, PPDPF, GSTA3, PNPLA3, ZIC3, ZNF81, HS3ST2, CRELD2, PMM2, COL5A3, RAPGEF5, RORB,
ICAM1, CYB5R2, ETV5, CXXC1, LRTM1, TNP2, ZNF324, ASGR2, FZD2, SEMG1, MKNK2, BAIAP2, PIPOX, ITGA7, CRHR2, ANKRD11, PLXNB2, ADAM2, IGF2R, H4C1, MCM5, RNF44, DMP1, OR2B2, ARVCF,
SUSD5, SLC25A6, PLXNA1, CHST10, SDF4, MTRF1L, GGTLC1, KCNV2, ADAM8, ARHGEF11
